LIVF001-027
Homo sapiens, Enrichr library LINCS L1000 Chem Pert Consensus Sigs

Set type: genes differentially expressed after treatment with a drug or compound
Resource: https://maayanlab.cloud/sigcom-lincs/#/Download

Up-regulated or higher (249):
ABLIM1 ACP6 ADGRG1 ADGRG6 AGT ALDH1A1 ALDH2 AMACR ANXA1 ANXA5 APOD ASCL1 ASPN ATP13A3 AZGP1 BAZ1A BEX1 BIK CALCA CAPN2 CBR3 CCDC86 CCL20 CCN1 CCSER2
CCT5 CD81 CD83 CD9 CEACAM6 CEBPD CEP170 CERS2 CHAC1 CIAO3 CILP COL14A1 COL1A1 COL1A2 COL6A3 COL9A3 COMT CPD CREB1 CREBL2 CTSZ CYB5A CYCS DCK DDX21
DDX3Y DEPP1 DERA DIO1 DLK1 DNAJB6 DSG3 DYNC1LI2 EFNA1 EGR3 EIF1AX EIF1AY EIF4A3 EMP1 ENAH EPB41L3 ERBB2 ETNPPL EYA1 FABP1 FABP5 FABP7 FAM169A FCER1A FERMT1
FSTL1 FUT2 GADD45B GADD45G GAP43 GATM GCLM GGH GPC1 GPX2 GSAP HK1 HOPX HRH1 HSD17B11 HSPA1A HSPA8 IFI16 IFI27 IFIH1 IFIT1 IKBKE IL6R IMPA1 INHBE
ISCA1 ISG20 ITGB1 ITGB1BP1 JMJD6 JPT1 KIF5B KLF10 KLF6 KRAS KRT1 KRT13 KRT14 KRT15 KRT5 KRT6A KRT6B KRT7 LCK LGALS4 LGMN LGR5 LRRC31 LTBP4 LYST
MAGEA12 MAGEA3 MAGEA6 MAP3K7CL MAPRE2 MBP MCL1 MED1 MFNG MINDY1 MME MMP2 MSN MX2 MXRA5 MYBL1 MYC NAT2 NBPF10 NCAM1 NDFIP1 NKX2-1 NNMT NR1I2 OAT
OLFM4 PBX3 PCSK5 PDGFRL PELI1 PERP PEX11A PGAM1 PHLDA1 PHLDA2 PLAAT1 PLAC8 PLPP2 PLS3 PLSCR1 PMEPA1 PMP2 POLR2E PON3 POU4F1 PRDX1 PRKAR1A PROM1 PROX1 PTN
QDPR RAB25 RBM3 RGCC RGS5 RHOB RIPOR2 RNF13 RNH1 RPS4Y1 RUBCNL RUNX1T1 S100A10 S100A2 S100A7 SAA4 SCD SDCBP SEL1L3 SELENOP SERPINA3 SERPINB5 SERPINF1 SFN SFRP4
SFTPB SGCB SGK1 SH3BP4 SHC1 SIAH2 SLC1A1 SLC7A1 SLC7A5 SMAD2 SORBS2 SOX11 SPATS2L SPINK1 SPRR1B SPTSSA STEAP3 STIMATE STMN2 SWAP70 SYBU SYNE1 SYNE2 TBX3 TCF12
TCL1A TEX10 TFF3 TGFA TKT TLR4 TMEM176B TMEM255A TMEM87A TMSB15A TNFRSF11B TNS3 TOB1 TP63 TPD52 TPO TRIM36 TSPAN8 TUBB2A TUBB2B TUBB4B TUFT1 WASHC4 ZFAND5

Down-regulated or lower (244):
TESC, CRLF1, SLC37A4, CCKBR, FRZB, SLC6A15, SMAD3, COL4A6, THBD, MAVS, CUTA, RAD51C, DMTF1, ANKMY2, DHRS1, MYH10, PLA2G4A, AHSP, GM2A, RARRES2, MICAL2, TPSB2, HIBCH, CCR7, ADGRL2,
GPM6B, TMEM164, CDC42EP4, NR2F6, GATA6, PBX1, TCAF1, SLC24A3, COX7A1, SCGB2A1, CRIP1, IFI30, CLIC5, CNPY3, NRP1, MYRF, APOC1, PCDH9, ADAMTS1, CYP1B1, SIDT1, CHGB, PDLIM3, PNN, CASP7,
CREB3L2, FOXG1, TMEM230, ABHD4, AMMECR1, FGFR3, LAPTM4B, MUC16, NME4, NRGN, STON1, HBD, GSTO1, INHBB, DSC2, EMX2, TFF1, CTSH, TRIP6, TSPAN4, ZDHHC6, GNAI1, PCOLCE2, CHMP4A, ADARB1,
TGFB1, ATP2B4, SCUBE2, CITED2, MMP7, PCNA, SFRP1, MCM6, STUB1, SRGN, HDGFL3, BST2, PRSS21, SMAD6, PDE2A, FUBP1, COG7, SCGB1D2, GJA1, ALDH1A3, CRIP2, SLC27A3, WT1, PNP, MPO,
DEGS1, RETN, SSX2IP, GSTM3, S100A12, ECHS1, PAX6, SLIT2, MRPS2, S100P, PLN, MDFIC, PEX2, COCH, PPP1R13B, POLR1D, DENND2D, FCGR2B, KIF20A, METTL5, KAZN, CALD1, CDK14, SPP1, CD40,
ADH5, CYBRD1, ORC4, PLCB1, TCTN1, NOTCH3, TIAM1, CA12, MPHOSPH8, CADM1, VSIG4, TRAPPC4, C7, RREB1, NR2F2, TBL1X, SDC2, PPP1R1A, VAMP8, KCNG1, MEIS1, HAT1, TSPAN6, MEIS2, UROS,
SCG5, LITAF, EXOSC4, MRPS15, SLC4A4, DLX2, LGR4, SOCS2, DLD, PODXL, PFKL, CCNL2, NTS, PTGER3, CHGA, LMO2, ALDH1A2, APOE, PRKCB, CNN1, PCLAF, SLC25A14, CARHSP1, SLC39A8, FN3KRP,
COL4A5, BLVRB, CELSR1, CADPS2, ACOX2, CD48, TPP1, ITPKB, LYPD1, INAVA, TRAPPC3, TPD52L1, RNF144A, TPM4, NVL, GRB14, MN1, PSMB2, SMYD2, TLK1, ZMYND8, IL1RAP, ARHGEF3, TIMM9, LAMB1,
GUCY1B1, TBC1D9, CD36, TYMS, NPIPB3, TPSAB1, SLC10A3, AAGAB, HLA-DRA, MRTFB, LAMP5, PRDX2, MMP9, ITM2A, EPPK1, RFXANK, RBP1, G0S2, RRBP1, PANK2, LPL, PNMA8A, ALOX5AP, NPY1R, OSBPL2,
ISYNA1, GYPC, LXN, ELAC2, TTC3, MRPS33, KCNH2, CA2, BACE2, YAP1, SHISAL1, DTL, EYA2, TFPI2, PLAAT4, ABHD6, NELL2, PRG2, HSPA2
